Gene set: Methotrexate
Species: Homo sapiens
Database: Enrichr library LINCS L1000 Chem Pert Consensus Sigs
Set type: genes differentially expressed after treatment with a drug or compound
Resource: https://maayanlab.cloud/sigcom-lincs/#/Download

Up-regulated or higher (246):
ACADVL, ACKR3, ACTA2, ADAMTS1, ADGRG6, ADH1B, ADIRF, ADM, AKAP12, AKR7A2, ALDH1A1, ALDH1A3, AMIGO2, ANXA10, ANXA3, ANXA4, APEX1, APOBEC3G, AREG, ARHGAP29, ARMCX1, ASAP2, ASPN, ATF3, ATP5MC2,
BCL2L1, BDH2, BHLHE41, BLNK, CAMK2N1, CAPG, CASP4, CAV1, CAV2, CCDC85B, CCL2, CCN1, CCN2, CCNB1IP1, CCNE2, CCNG1, CD200, CD58, CD69, CDC45, CDKN1A, CFI, CHKB, CNPY3, COL6A1,
COL6A2, COPZ2, COX7A1, CRYL1, CTSE, CTSH, CTSK, CXCL10, CXCL2, CXCL8, DCK, DDB2, DDT, DEPP1, DKK1, DNAJA3, DNASE1L1, DTL, DUSP1, DUSP4, DUSP5, DUSP6, DUT, EDN1, EFEMP2,
EFHC1, EGR1, EIF2S3, ENO2, EPHA2, ETHE1, F2RL1, FABP4, FAS, FCHSD2, FDXR, FHL1, FHL2, FILIP1L, FIS1, FOSB, FXYD3, G0S2, GADD45A, GAMT, GCHFR, GDF15, GLT8D2, GPNMB, GPX1,
GREM1, GSAP, GSDME, GYPC, HAUS4, HBB, HDAC9, HILPDA, HLA-B, ICAM1, IDH2, IFI27, IFITM1, IFITM2, IFITM3, INHBA, IRF1, ITGB4, IVNS1ABP, KDELR3, KLF2, KLF6, KRT13, KRT19, LAP3,
LETMD1, LGALS8, LIG1, LILRA4, LIMA1, LOX, LTBP3, LXN, LYZ, MCM2, MCM5, MCM6, MDK, MGP, MME, MMP1, MORC4, MOXD1, MTHFD1, MUC5AC, MXRA5, MYL6B, MYRF, NDUFV1, NEDD9,
NET1, NFKBIA, NPDC1, NT5E, NTM, NUP85, OGFOD3, OXA1L, P4HTM, PAN2, PBLD, PCLAF, PCNA, PDGFA, PDLIM4, PERP, PIDD1, PLAAT3, PLAU, PLBD1, PLEK2, PLK2, PMAIP1, POLR2I, PPP1R15A,
PRDX2, PSCA, PSMB9, PTGER4, PTGIS, PXMP2, RAMP1, RARRES2, REG1A, RELN, RFC4, RGCC, RGS2, RGS4, RPS27L, RPS4Y1, RRM2, S100A2, S100A4, SAT1, SELENOW, SERPINB1, SERPINE1, SERPINF1, SESN1,
SGCB, SLC16A1, SLC20A1, SLC25A6, SLC4A4, SMAGP, SMURF2, SOX4, SPARC, SPATA20, SPON2, SPRY1, SPRY4, SRPX, STC1, STOM, TAP1, TBXA2R, TFF2, TFPI2, TGFA, TGFBI, THBS2, TJP2, TMEM106C,
TMEM140, TMEM230, TMT1A, TNFAIP3, TNFSF10, TP53, TRIM22, TRIOBP, TSPAN1, TSPAN8, TUBB, TYMS, VAMP5, VCAM1, VEGFC, WDR45, WSB1, ZFPM2, ZMAT3, ZSCAN18, ZWINT

Down-regulated or lower (248):
ABCC4, ACSL1, ADO, AGO2, AMMECR1, ANKRD10, AQP4, ARHGAP11A, ARHGEF3, ARL5A, ARL6IP1, ASCL1, ASPM, AURKA, AUTS2, AZGP1, BIRC5, BRD4, BUB1, CACNA2D2, CALB1, CCL23, CCNA2, CCNB2, CCNF,
CCR1, CDC20, CDC25B, CDC25C, CDC42EP4, CDCA3, CDCA8, CDKN3, CENPA, CENPE, CENPF, CEP350, CEP55, CGA, CHD7, CHI3L1, CIAPIN1, CIT, CKAP2, CKS2, CLC, CLIC5, CLOCK, COBL, CPA3,
CPM, CREB3L2, CREBBP, CRK, CRYM, CTBP2, CUL3, CYP1B1, CYP51A1, DAAM1, DBF4, DEPDC1, DHCR24, DHCR7, DLGAP5, DLK1, DNAJB1, DPY19L1, DSG1, EMP2, EMP3, ENO1, EPB41L3, EPHB3, EPHX1,
ERF, ESF1, ETF1, FAM168B, FAM171A1, FASTKD5, FLNA, FOLR1, FOXO1, FRAT2, FZD5, G6PD, GABRA5, GLDC, GNAL, GPSM2, GRIA2, GTPBP4, GTSE1, HAL, HMG20B, HMGB3, HMGCS1, HMGN5, HMMR,
HMOX1, HNRNPA0, HNRNPA2B1, HSD17B11, HSPA14, HSPA1A, HSPA5, HYOU1, IDI1, IGFBP4, INSIG1, IRAK1, IRX5, JMJD6, KIF11, KIF14, KIF18A, KIF18B, KIF20A, KIF23, KIF4A, KIF5B, KIF5C, KLHL21, KPNA2,
KRT7, LAMP1, LAPTM4B, LBR, LEFTY1, LGR4, LIMCH1, LMO3, LPIN1, LRIG1, LSS, MAFB, MAP7, MAPRE1, MBOAT7, MED1, MKI67, MKKS, MS4A3, MSMO1, NAA15, NACC2, NCAPD2, NCOA6, NDC80,
NDNF, NECTIN3, NEFH, NEK2, NFATC3, NOTCH2, NQO1, NR2F6, NSDHL, NT5DC2, NTRK2, NTS, OLFM1, OSBPL11, PARPBP, PBK, PBX1, PCDH9, PCSK1, PID1, PIMREG, PITX2, PLAGL2, PLK1, PRG2,
PRKCA, PSMD12, PSRC1, PTGDS, PTH2R, PTP4A2, PTTG1, RAE1, RAP2A, RBBP6, RBM47, RBMS1, RHOBTB3, RNASE2, RRBP1, RXRA, S100A12, SAMSN1, SAP30, SATB2, SCD, SCGB1D2, SCGB2A2, SFPQ, SLC22A3,
SLC25A44, SLC26A2, SLC30A1, SLC39A8, SLC7A11, SLC7A5, SLPI, SNAP25, SNRPB2, SPAG5, SPC25, SQLE, SRD5A1, SUB1, TACC3, TARP, TCF7L2, TENT5A, TGFB1, TGFBR3, TIMM9, TLR4, TNNT1, TOB1, TOP2A,
TPSAB1, TPSB2, TPX2, TRPS1, TSPYL5, TTK, TUBA4A, TXNDC9, UBE2C, UBE2S, UPF2, USP7, VCP, WDR37, WT1, XBP1, XYLT1, YKT6, YTHDF1, YWHAB, ZC3HAV1, ZCCHC2, ZNF281
